Quinestrol_A-172
Homo sapiens, Harmonizome dataset Tahoe Therapeutics Tahoe 100M Perturbation Atlas

Quinestrol perturbation in A-172 cell line (Tahoe Therapeutics)

Set type: drug perturbation
Association: gene-drug perturbation associations by differential expression of gene following drug perturbation
Measurement: gene expression by RNA-seq

Increased expression (100):
TRIO, KCNMA1, DST, CDH13, ABCA1, COL5A1, NAV1, NAV2, GBE1, PRELID2, VEGFC, HDAC9, MAP1B, MDM2, KCNQ5, FN1, FNDC3B, CRIM1, MACF1, FBXL7, DCLK2, SLC39A11, TPM3, COPA, CACNA2D3,
IGFN1, ANKRD36, HNRNPA2B1, ARHGEF10, HIVEP2, ASPH, CD109, ABL2, FLNA, PTPN14, PICALM, PTK2, MAP4K4, EGFR, PRKAG2, RNF213, PBX3, DCBLD2, DIAPH3, MSN, CANX, ANKRD11, TEAD1, TLE4, DIP2C,
MSI2, DOCK5, SPTBN1, MYH9, ZC3HAV1, ADAM9, MBNL1, SPTAN1, NEK7, SDK1, HERC4, SPAG9, STAT1, WWTR1, ADAMTS6, AGAP1, SRPK2, MYOF, KPNA4, FLNB, NCOR2, OGA, AKT3, PDLIM5, MTR,
RUNX1, XKR6, LHFPL2, E2F7, USP34, ZFAND3, PUM2, FNIP1, UBR5, ATXN1, SMG1, RABGAP1L, BCL2L1, RND3, HUWE1, RB1, CSNK1A1, DSPP, MPRIP, FMN2, ETS1, GLS2, ZC3H11A, IGF2BP3, CYTH3

Decreased expression (100):
GAPDH MT2A TMSB10 AKAP12 VIM NDRG1 LOX SPARC HLA-B IGFBP3 S100A10 B2M COL3A1 ANXA2 THBS2 CSTB S100A6 LOXL2 PTMA COL1A2 EIF1 LOC112694756 STC1 PLAT CAVIN1
IFITM3 FTL UBC HLA-C CCND1 ERRFI1 DLG1 TPM4 LGALS1 RPL23 RPL35A RPL12 FTH1 RPS24 IFITM1 IFIT3 CALM1 RPLP1 CTSB FBN1 RPL32 ELL2 HSPB1 ARL6IP1 GNAS
SLC38A1 ABI3BP SERPINE2 RPL34 RPS3 TMSB4X HLA-E PODXL TM4SF1 RPS6 RPL28 TPT1 ARL4C SOD2 MYADM CALM2 RPS8 RPL36 RPL26 RPLP2 S100A4 P4HA2 RPS19 VDAC1 RPL37A
ID1 PLAUR RPS15 BSG RPL31 SCD IRF2BP2 IFIH1 RACK1 RPL37 RPL35 RPL19 S100A11 MT1X ARPC2 POLR2A RPS23 RPLP0 RPS5 CD99 RPS16 CCL5 HLA-A PHLDA1 YWHAE
